BRD-K74710236_-666_HA1E_6.0_h_10.0_um
Homo sapiens, Harmonizome dataset LINCS L1000 CMAP Signatures of Differentially Expressed Genes for Small Molecules

Set type: small molecule perturbation
Association: gene-small molecule associations by differential expression of gene following small molecule perturbation
Measurement: gene expression by L1000 assay

Increased expression (80):
- 1060P11.3
- ACKR3 (atypical chemokine receptor 3)
- ADM (adrenomedullin)
- AGAP1 (ArfGAP with GTPase domain, ankyrin repeat and PH domain 1)
- ARHGEF2 (Rho/Rac guanine nucleotide exchange factor 2)
- ASNS (asparagine synthetase (glutamine-hydrolyzing))
- ATF4 (activating transcription factor 4)
- BAALC (BAALC binder of MAP3K1 and KLF4)
- BHLHE40 (basic helix-loop-helix family member e40)
- BNIP3 (BCL2 interacting protein 3)
- BNIP3L (BCL2 interacting protein 3 like)
- CA2 (carbonic anhydrase 2)
- CD200 (CD200 molecule)
- CDKN1A (cyclin dependent kinase inhibitor 1A)
- CEACAM6 (CEA cell adhesion molecule 6)
- CEBPB (CCAAT enhancer binding protein beta)
- CEBPG (CCAAT enhancer binding protein gamma)
- CERS6 (ceramide synthase 6)
- CHAC1 (ChaC glutathione specific gamma-glutamylcyclotransferase 1)
- CHIC2 (cysteine rich hydrophobic domain 2)
- CLIC4 (CLIC family member 4)
- COXFA4L2 (cytochrome c oxidase hypoxia associated subunit FA4L2)
- CPE (carboxypeptidase E)
- DDIT3 (DNA damage inducible transcript 3)
- DDIT4 (DNA damage inducible transcript 4)
- DIPK1A (divergent protein kinase domain 1A)
- DUSP3 (dual specificity phosphatase 3)
- EFNA1 (ephrin A1)
- EGLN3 (egl-9 family hypoxia inducible factor 3)
- ERG (ETS transcription factor ERG)
- ESRP1 (epithelial splicing regulatory protein 1)
- FEZ1 (fasciculation and elongation protein zeta 1)
- FXYD3 (FXYD domain containing ion transport regulator 3)
- GATM (glycine amidinotransferase)
- GDF15 (growth differentiation factor 15)
- HERPUD1 (homocysteine inducible ER protein with ubiquitin like domain 1)
- HILPDA (hypoxia inducible lipid droplet associated)
- HK2 (hexokinase 2)
- HSPA13 (heat shock protein family A (Hsp70) member 13)
- IFI27 (interferon alpha inducible protein 27)
- IGFBP2 (insulin like growth factor binding protein 2)
- IGKV4-1 (immunoglobulin kappa variable 4-1)
- ISG20 (interferon stimulated exonuclease gene 20)
- KDM3A (lysine demethylase 3A)
- MAN1A1 (mannosidase alpha class 1A member 1)
- MAP7 (microtubule associated protein 7)
- MTHFD2 (methylenetetrahydrofolate dehydrogenase (NADP+ dependent) 2, methenyltetrahydrofolate cyclohydrolase)
- MTSS1 (MTSS I-BAR domain containing 1)
- MXI1 (MAX interactor 1, dimerization protein)
- MYO1D (myosin ID)
- NDRG1 (N-myc downstream regulated 1)
- P4HA1 (prolyl 4-hydroxylase subunit alpha 1)
- PGK1 (phosphoglycerate kinase 1)
- PHGDH (phosphoglycerate dehydrogenase)
- PLAGL1 (PLAG1 like zinc finger 1)
- PLOD2 (procollagen-lysine,2-oxoglutarate 5-dioxygenase 2)
- PMAIP1 (phorbol-12-myristate-13-acetate-induced protein 1)
- PRDX4 (peroxiredoxin 4)
- PRKACB (protein kinase cAMP-activated catalytic subunit beta)
- PSAT1 (phosphoserine aminotransferase 1)
- RABGAP1L (RAB GTPase activating protein 1 like)
- RALGDS (ral guanine nucleotide dissociation stimulator)
- RAPGEF5 (Rap guanine nucleotide exchange factor 5)
- RHOB (ras homolog family member B)
- RIOK3 (RIO kinase 3)
- RNMT (RNA guanine-7 methyltransferase)
- RYBP (RING1 and YY1 binding protein)
- S100P (S100 calcium binding protein P)
- SAT1 (spermidine/spermine N1-acetyltransferase 1)
- SCYL3 (SCY1 like pseudokinase 3)
- STC2 (stanniocalcin 2)
- TMEM45A (transmembrane protein 45A)
- TPD52 (tumor protein D52)
- TRAF5 (TNF receptor associated factor 5)
- TRIB3 (tribbles pseudokinase 3)
- TSC22D3 (TSC22 domain family member 3)
- TSPAN13 (tetraspanin 13)
- VEGFA (vascular endothelial growth factor A)
- VLDLR (very low density lipoprotein receptor)
- ZNF395 (zinc finger protein 395)

Decreased expression (46):
SFRP1, MMP7, GABRP, PRKAG2, ACACB, ACSL1, HOXA10, EMP1, CCND1, TGFBR2, FLRT2, NR2F2, MEIS2, TLR4, DLGAP5, CRYAB, CCL5, AMIGO2, FBLN1, G0S2, ID2, COL3A1, DKK1, COL1A1, FPGS,
CYP1B1, MAFB, ADIPOQ, ID1, HOXC10, S100A2, ID3, PAX8, TGFBR3, PTGER3, PLK1, THBS1, CD24, HOXC6, FZD2, FZD7, ID4, RARRES1, KIF20A, HSPA8, SLC26A2
